Organism: Homo sapiens
Source: Enrichr library LINCS L1000 Chem Pert Consensus Sigs
Set type: genes differentially expressed after treatment with a drug or compound
Resource: https://maayanlab.cloud/sigcom-lincs/#/Download

Up-regulated or higher (245):
MLLT3, MS4A6A, S100A9, CHI3L1, CD163, PROM1, KIF20A, PCLAF, COLEC12, TWF1, TRAPPC3, TWIST1, KRT1, XAF1, KRT16, HSPB8, IMPA2, F12, TFAP2C, CP, POSTN, ITGB2, IL13RA2, FXYD3, ABCG1,
TBCB, S100A10, TYMP, KRT7, SLCO4A1, PLGRKT, FRMD4B, PTTG1, P4HTM, TLR4, PKP1, SCGB2A1, SYNM, DAPK1, POLR2I, QPCT, COXFA4L2, IL2RB, P2RX4, PDLIM5, ANOS1, EMP1, PSMD10, ADAMDEC1, S100A2,
SFTPA2, LPAR1, CYBB, FRG1, ENO2, NEK7, SCGB1D2, IL1RN, TEX10, KLRD1, COL5A2, SFTPB, SLA, SLURP1, RAMP1, FAR2, FOXD1, PPIC, MMP9, ELP1, HPGD, EPB41L4B, SERPINB5, IFI6, CD2,
CRIP1, SPRR1A, RESF1, CCL18, CST7, KRT5, CALML3, IDO1, SCGB2A2, P2RY14, KCND3, TNFSF10, PMP22, KRT14, CD58, FMOD, TXNDC15, FSD1, GZMA, DSG1, PRUNE2, JAM3, FKBP11, AOPEP, ARL6IP5,
PRDX4, HAPLN1, GMFG, TSPAN13, DRC9, SPRR2B, LGALS8, IRF6, KCNE4, CD9, CXCL11, GSTA4, NIT2, ACTC1, SLC1A1, ADGRL3, BCHE, LMO4, STK32B, CARTPT, MMP7, BECN1, CD8A, LGR5, CKS2,
DEGS1, PNKP, TNFAIP2, DNAJA3, VIM, PLBD1, SFN, CIAO3, KRT15, IGFBP6, SPINK2, COL7A1, PDLIM3, SPINK5, SPRR1B, TDRD7, AMIGO2, CDKN2A, DOCK10, RCAN1, MICALL1, CD14, RNH1, KLRB1, ESR1,
CDK6, SLC26A2, LYZ, HOPX, RGS2, GRIA2, NDUFB2, SCRG1, C2CD5, CRYAB, ACSL5, SLC11A2, TXNDC9, NRCAM, KLF4, NETO2, DSG3, LDOC1, KRT6A, MEF2C, GPER1, TAGLN2, TSPAN7, PCP4, KRT6B,
POP5, LY6D, CXCL10, CYB5R2, PI3, ZNF586, REXO2, MAP2K5, TENM1, GZMB, ALDH3A2, LY75, GSAP, LYPD3, SORBS2, HBD, CHST2, PDGFC, NXT2, TXN, CALML5, ITK, AKAP7, PRF1, TFEC,
KRT2, TM4SF1, BZW2, GNLY, DSP, LAIR2, KANK1, CENPU, SLC1A3, MEOX2, FLG, NNMT, SCN3A, TMEM14A, ALOX5AP, EML3, HPF1, CSRP1, TFF3, TSC22D1, NUDT11, S100A8, RBM34, KLRK1, PDLIM4,
DUSP14, TRIM29, EPN2, PGGHG, VSIG4, BCL2A1, UQCRQ, GNG10, LMNA, PERP, PDE4DIP, ALDH1A1, POLE2, TSKU, WDR7, EZH2, GZMH, TALDO1, KRT10, CD3D

Down-regulated or lower (247):
ACTA2, ADCY1, ADD3, ADH1B, ADIRF, AEBP1, AGTR1, AKAP12, ALB, ALCAM, ALDOB, ANPEP, ANXA3, AOX1, AP2B1, APOA1, APOH, AREG, ARG2, ARID4B, ARMCX2, ASPH, ATP6V0B, ATP6V1D, AZIN1,
BACH2, BEX1, BEX3, BEX4, BPHL, BTG2, C3, C7, CA2, CALR, CAMK2N1, CAPRIN1, CASP2, CAST, CAV1, CCDC47, CCDC69, CCK, CCNG1, CDKN1B, CFD, CH25H, CHP1, CIB1, CIRBP,
CISH, CITED2, CLTC, COL15A1, COL4A3, COQ8A, CPE, CRABP2, CRISPLD2, CTBP2, CTNND1, CX3CR1, CXCL12, CYCS, CYP1B1, CYP4B1, CYP51A1, DDX42, DHCR24, DIP2C, DLK1, DNAJC6, EFHD1, EGR1, EIF4G1,
EIF5A, ELOVL2, ENPEP, EPAS1, EPB41L1, EPHX1, ERBIN, EREG, F3, F5, FABP4, FADS1, FASN, FBXO21, FHOD3, FOXC1, FTO, FUT9, FXYD2, G0S2, GDF15, GFRA1, GLT8D2, GNAI2, GPX3,
GREB1, GSE1, GSTA1, GSTM3, HIVEP2, HMGN5, HSD11B2, ID1, ID3, IFRD2, IGFBP5, INSR, ISYNA1, ITSN1, JAK1, JARID2, JPT1, KAT6B, KLF7, KPNA4, LAMB1, LGALS3BP, LHFPL6, LPP, MAN1A1,
MAP1LC3B, MARCKS, MBOAT7, MFAP4, MGAM, MGLL, MGP, MICB, MKNK2, MMD, MPO, MSMB, MVP, MYBL1, MYL9, NGRN, NID2, NPDC1, NPTX1, NPY1R, NR2F1, NR2F2, NR4A2, OLFM1, PABPC3,
PAH, PAK1, PCM1, PDE9A, PDK4, PDP1, PDZD8, PEBP1, PEG10, PEG3, PFKFB3, PHLDA1, PITPNC1, PLAGL1, PLAT, PLIN2, PLVAP, PLXNB2, PRDX2, PRKAR1A, PRKAR2B, PSCA, PTGER3, PTP4A1, PTPRK,
PXDN, RAB11FIP1, RAP2A, RBP1, RFNG, RGCC, RGS20, RGS5, RHOBTB3, RIDA, RNF167, RRAGD, SCD, SCUBE2, SEC14L1, SELENOP, SERINC1, SERPINA3, SERPINA5, SFRP1, SGCE, SH3GL2, SIGMAR1, SKAP2, SLC12A1,
SLC19A2, SLC2A10, SLC6A15, SMARCA1, SMURF2, SOAT1, SOBP, SORL1, SPINK1, SPOCK1, SPRED2, SRPX, SSR3, SST, SSX2IP, STC1, STOM, STXBP2, TBC1D16, TBC1D9, TCF21, TF, TFPI2, TGFBR2, THBS1,
TMOD3, TMT1A, TOB1, TOX3, TPBG, TRPC1, TSC22D2, TSPYL5, TTC3, TUBB2A, UBE2E3, UBR5, UCP2, USP46, VAT1, VCL, WASF1, ZBTB38, ZC3H13, ZCCHC14, ZFP36L1, ZNF165

Gene set: SB-222200
